Organism: Homo sapiens
Source: Enrichr library LINCS L1000 Chem Pert
Set type: genes differentially expressed after treatment with a drug or compound
Resource: https://clue.io/

Up-regulated or higher (30):
ACKR1, ADCY9, ADRA1A, AMDHD2, AP1M2, APOC4, APOD, ATF1, ATP8A1, B9D2, BAZ2A, BEX4, CEND1, CERS4, DDX28, DKFZP434A062, DPT, FKBP14, GLUL, HAX1, HBB, HNRNPH3, LILRB3, NOS3, NTRK2,
OR10J1, PHKB, PLEKHH3, PTPN22, TAF4

Down-regulated or lower (38):
AMZ2 ARHGAP22 ARHGAP35 ARID1A ASMT ATXN7L1 BICD1 BTBD7 CACNA1F CAPNS1 CASP10 CDC42 CRB1 CYLD DENR DPF2 DSG2 DYNC1LI2 FERMT2 FRMPD4 H4C4 HAVCR1 HUS1 IFNA2 IFT122
INHBE ITGB5 LILRA6 MOG NPAS2 PARM1 PGRMC1 RASA1 SEC61A2 SNTB2 SYNRG TAF6 TPI1

Set: CPC011 PC3 6H-cgs 15943-10.0
